Omeprazole (sodium)_SW 1088
Homo sapiens, Harmonizome dataset Tahoe Therapeutics Tahoe 100M Perturbation Atlas

Omeprazole (sodium) perturbation in SW 1088 cell line (Tahoe Therapeutics)

Set type: drug perturbation
Association: gene-drug perturbation associations by differential expression of gene following drug perturbation
Measurement: gene expression by RNA-seq

Increased expression (100):
- ZC3HAV1 (zinc finger CCCH-type containing, antiviral 1)
- FAM13A (family with sequence similarity 13 member A)
- HYCC1 (hyccin PI4KA lipid kinase complex subunit 1)
- ARRDC3 (arrestin domain containing 3)
- NALF1 (NALCN channel auxiliary factor 1)
- MT2A (metallothionein 2A)
- ATP13A3 (ATPase 13A3)
- ERO1A (endoplasmic reticulum oxidoreductase 1 alpha)
- SPAG9 (sperm associated antigen 9)
- PDIA3 (protein disulfide isomerase family A member 3)
- PRKRIP1 (PRKR interacting protein 1)
- FTH1 (ferritin heavy chain 1)
- MATR3 (matrin 3)
- IGF2 (insulin like growth factor 2)
- ELL2 (elongation factor for RNA polymerase II 2)
- AKAP12 (A-kinase anchoring protein 12)
- GPC6 (glypican 6)
- ZNF292 (zinc finger protein 292)
- KDM3A (lysine demethylase 3A)
- PIK3R3 (phosphoinositide-3-kinase regulatory subunit 3)
- HLA-A (major histocompatibility complex, class I, A)
- SPATS2L (spermatogenesis associated serine rich 2 like)
- UBA6 (ubiquitin like modifier activating enzyme 6)
- RBPJ (recombination signal binding protein for immunoglobulin kappa J region)
- SKIC3 (SKI3 subunit of superkiller complex)
- HELZ (helicase with zinc finger)
- CYLD (CYLD lysine 63 deubiquitinase)
- SPTBN1 (spectrin beta, non-erythrocytic 1)
- HLA-B (major histocompatibility complex, class I, B)
- YEATS2 (YEATS domain containing 2)
- NRG1 (neuregulin 1)
- INSIG2 (insulin induced gene 2)
- YWHAQ (tyrosine 3-monooxygenase/tryptophan 5-monooxygenase activation protein theta)
- RSRC2 (arginine and serine rich coiled-coil 2)
- PTPRA (protein tyrosine phosphatase receptor type A)
- ANKRD11 (ankyrin repeat domain 11)
- PPIB (peptidylprolyl isomerase B)
- PUM1 (pumilio RNA binding family member 1)
- FRMD6 (FERM domain containing 6)
- POLR2A (RNA polymerase II subunit A)
- SHB (SH2 domain containing adaptor protein B)
- GARS1 (glycyl-tRNA synthetase 1)
- STC1 (stanniocalcin 1)
- ZNF207 (zinc finger protein 207)
- CTNND1 (catenin delta 1)
- JARID2 (jumonji and AT-rich interaction domain containing 2)
- KCMF1 (potassium channel modulatory factor 1)
- PAN3 (poly(A) specific ribonuclease subunit PAN3)
- HOOK2 (hook microtubule tethering protein 2)
- AFF4 (ALF transcription elongation factor 4)
- RPS8 (ribosomal protein S8)
- KCTD9 (potassium channel tetramerization domain containing 9)
- USP14 (ubiquitin specific peptidase 14)
- PDE4B (phosphodiesterase 4B)
- ABCA1 (ATP binding cassette subfamily A member 1)
- EPAS1 (endothelial PAS domain protein 1)
- COPB1 (coat protein complex I subunit beta 1)
- FBXO42 (F-box protein 42)
- ARHGAP32 (Rho GTPase activating protein 32)
- PDIA6 (protein disulfide isomerase family A member 6)
- IRF1 (interferon regulatory factor 1)
- RAB3GAP2 (RAB3 GTPase activating non-catalytic protein subunit 2)
- CLINT1 (clathrin interactor 1)
- BHLHE40 (basic helix-loop-helix family member e40)
- KIAA0319L (KIAA0319 like)
- OSBPL9 (oxysterol binding protein like 9)
- FKBP1A (FKBP prolyl isomerase 1A)
- AKAP10 (A-kinase anchoring protein 10)
- RABGEF1 (RAB guanine nucleotide exchange factor 1)
- TENT5A (terminal nucleotidyltransferase 5A)
- TMEM165 (transmembrane protein 165)
- BSDC1 (BSD domain containing 1)
- B4GALT5 (beta-1,4-galactosyltransferase 5)
- NR3C1 (nuclear receptor subfamily 3 group C member 1)
- VMP1 (vacuole membrane protein 1)
- VPS53 (VPS53 subunit of GARP complex)
- FNBP1L (formin binding protein 1 like)
- GOLGA4 (golgin A4)
- SFXN1 (sideroflexin 1)
- RAB18 (RAB18, member RAS oncogene family)
- MINDY2 (MINDY lysine 48 deubiquitinase 2)
- RNF24 (ring finger protein 24)
- BRWD3 (bromodomain and WD repeat domain containing 3)
- DDX60L (DExD/H-box 60 like)
- MORF4L1 (mortality factor 4 like 1)
- SEPTIN2 (septin 2)
- UBE2O (ubiquitin conjugating enzyme E2 O)
- LONP2 (lon peptidase 2, peroxisomal)
- KIF1B (kinesin family member 1B)
- HUWE1 (HECT, UBA and WWE domain containing E3 ubiquitin protein ligase 1)
- RNMT (RNA guanine-7 methyltransferase)
- KLF7 (KLF transcription factor 7)
- APAF1 (apoptotic peptidase activating factor 1)
- EPS8 (EGFR pathway substrate 8, signaling adaptor)
- KMT2E (lysine methyltransferase 2E (inactive))
- NDUFS4 (NADH:ubiquinone oxidoreductase subunit S4)
- ATOSA (atos homolog A)
- SREK1 (splicing regulatory glutamic acid and lysine rich protein 1)
- HNRNPH3 (heterogeneous nuclear ribonucleoprotein H3)
- AGO3 (argonaute RISC catalytic component 3)

Decreased expression (100):
- IGFBP3 (insulin like growth factor binding protein 3)
- CDH13 (cadherin 13)
- FN1 (fibronectin 1)
- HMGA2 (high mobility group AT-hook 2)
- AHNAK (AHNAK nucleoprotein)
- F3 (coagulation factor III, tissue factor)
- MYH9 (myosin heavy chain 9)
- TGFBI (transforming growth factor beta induced)
- RUNX1 (RUNX family transcription factor 1)
- AP3B1 (adaptor related protein complex 3 subunit beta 1)
- COL1A1 (collagen type I alpha 1 chain)
- MAP1B (microtubule associated protein 1B)
- LRRFIP1 (LRR binding FLII interacting protein 1)
- COL6A3 (collagen type VI alpha 3 chain)
- HSP90B1 (heat shock protein 90 beta family member 1)
- CALR (calreticulin)
- PRKCA (protein kinase C alpha)
- HSPA5 (heat shock protein family A (Hsp70) member 5)
- GAPDH (glyceraldehyde-3-phosphate dehydrogenase)
- PRSS23 (serine protease 23)
- TRIO (trio Rho guanine nucleotide exchange factor)
- TIMP3 (TIMP metallopeptidase inhibitor 3)
- EGFR (epidermal growth factor receptor)
- PKM (pyruvate kinase M1/2)
- ZSWIM6 (zinc finger SWIM-type containing 6)
- EXT1 (exostosin glycosyltransferase 1)
- KCNMA1 (potassium calcium-activated channel subfamily M alpha 1)
- PDLIM5 (PDZ and LIM domain 5)
- VEGFC (vascular endothelial growth factor C)
- RRBP1 (ribosome binding protein 1)
- GLIS3 (GLIS family zinc finger 3)
- GFPT2 (glutamine--fructose-6-phosphate transaminase 2)
- NDRG1 (N-myc downstream regulated 1)
- RBMS1 (RNA binding motif single stranded interacting protein 1)
- COL5A1 (collagen type V alpha 1 chain)
- HNRNPA2B1 (heterogeneous nuclear ribonucleoprotein A2/B1)
- CAV1 (caveolin 1)
- NRXN3 (neurexin 3)
- RAB7A (RAB7A, member RAS oncogene family)
- ASPH (aspartate beta-hydroxylase)
- SLC39A14 (solute carrier family 39 member 14)
- CHD9 (chromodomain helicase DNA binding protein 9)
- COL6A1 (collagen type VI alpha 1 chain)
- AFF3 (ALF transcription elongation factor 3)
- ANO6 (anoctamin 6)
- JPH2 (junctophilin 2)
- BRIP1 (BRCA1 interacting DNA helicase 1)
- COL1A2 (collagen type I alpha 2 chain)
- LDHA (lactate dehydrogenase A)
- TTC3 (tetratricopeptide repeat domain 3)
- DST (dystonin)
- LOX (lysyl oxidase)
- MARCKS (myristoylated alanine rich protein kinase C substrate)
- EFNA5 (ephrin A5)
- BNIP3L (BCL2 interacting protein 3 like)
- HM13 (histocompatibility minor 13)
- MAML2 (mastermind like transcriptional coactivator 2)
- ATXN1 (ataxin 1)
- MYLK (myosin light chain kinase)
- TNNC1 (troponin C1, slow skeletal and cardiac type)
- PABPC1 (poly(A) binding protein cytoplasmic 1)
- CANX (calnexin)
- TEAD1 (TEA domain transcription factor 1)
- HDAC9 (histone deacetylase 9)
- RBMS3 (RNA binding motif single stranded interacting protein 3)
- PDE4D (phosphodiesterase 4D)
- DCBLD2 (discoidin, CUB and LCCL domain containing 2)
- BLTP1 (bridge-like lipid transfer protein family member 1)
- RAD51B (RAD51 paralog B)
- RALY (RALY heterogeneous nuclear ribonucleoprotein)
- LPP (LIM domain containing preferred translocation partner in lipoma)
- IMMP2L (inner mitochondrial membrane peptidase subunit 2)
- TNS3 (tensin 3)
- DYNC1H1 (dynein cytoplasmic 1 heavy chain 1)
- EXOC4 (exocyst complex component 4)
- HDLBP (high density lipoprotein binding protein)
- SMYD3 (SET and MYND domain containing 3)
- FNIP1 (folliculin interacting protein 1)
- MARCHF6 (membrane associated ring-CH-type finger 6)
- SLC8A1 (solute carrier family 8 member A1)
- TMSB10 (thymosin beta 10)
- INTS6 (integrator complex subunit 6)
- LMNA (lamin A/C)
- CRIM1 (cysteine rich transmembrane BMP regulator 1)
- FBN1 (fibrillin 1)
- TAS2R14 (taste 2 receptor member 14)
- RPL28 (ribosomal protein L28)
- ALCAM (activated leukocyte cell adhesion molecule)
- MACF1 (microtubule actin crosslinking factor 1)
- ITPR1 (inositol 1,4,5-trisphosphate receptor type 1)
- TUBB (tubulin beta class I)
- CD44 (CD44 molecule (IN blood group))
- TENM3 (teneurin transmembrane protein 3)
- PALLD (palladin, cytoskeletal associated protein)
- PRELID2 (PRELI domain containing 2)
- MAP4K4 (mitogen-activated protein kinase kinase kinase kinase 4)
- GNAS (GNAS complex locus)
- AGAP1 (ArfGAP with GTPase domain, ankyrin repeat and PH domain 1)
- DSCAM (DS cell adhesion molecule)
- GBE1 (1,4-alpha-glucan branching enzyme 1)
